Organism: Homo sapiens
Source: Enrichr library LINCS L1000 Chem Pert
Set type: genes differentially expressed after treatment with a drug or compound
Resource: https://clue.io/

Up-regulated or higher (102):
ADRB2, AHNAK2, AKT3, ALG13, ANXA4, ASAH1, CAMK2N1, CAMLG, CAPN3, CASP1, CCL5, CCN3, CCNG1, CD55, CELF2, CHN2, CKM, CLEC2B, COL14A1, CSNK2A2, CTSK, CXCL11, DES, DHRS7, EIF3F,
FHL2, FOLR1, GARRE1, GOLGA8A, GPNMB, H2AC6, HACD1, HLA-DPA1, HLA-DPB1, HLA-DRA, HLA-E, HMGA2, ICAM1, IGBP1, IGF2R, IGFBP6, IMPDH2, IRS2, ITGA3, ITPR3, LETMD1, LGALS3, LGALS3BP, LGALS4, LGR5,
LOC100507619, LRRN3, MAFF, MAGEA3, MAGEA6, MET, MICAL2, MLPH, MME, MTA1, NEAT1, NIBAN1, NOP53, NPC1, NPDC1, NSA2, NT5E, OGT, OPTN, PDE4DIP, PLCB4, POLR1D, PRAME, PROS1, RBKS,
RGS10, RHOV, RNF128, RPL22, RPL31, RPL36, RPS6KA5, SERPINE2, SERPINF1, SKIC3, SLC67A1, SLC6A15, SNHG32, SNX2, SPG11, SQSTM1, SVIL, TCEAL4, TFAP2A, TFPI2, TGFBR3, TMEM135, TNFRSF10B, TPP1, TXNIP,
VPS13C, VWA8

Down-regulated or lower (108):
ACAT2 ALDOC AMD1 ANP32E ASF1B AURKA AURKB B3GNT2 BIRC5 CA12 CA2 CCNA2 CCND3 CCNE2 CCNF CDC20 CDC25A CDC42 CDC6 CDCA3 CDK14 CENPA CHN1 CIT CKB
CLDN10 CLU CRABP1 CRABP2 CRLF1 CTSZ CXCR4 DDIT4 DEFB1 DLGAP5 DTL EFHD1 EGLN3 EIF4EBP1 ENPP2 ESPL1 FEN1 FGFR3 FOXM1 FSCN1 GINS1 GINS2 GJA1 GMNN GTSE1
H2AX H4C3 HEY1 HMGCS1 HSPA1A HSPA2 IGFBP2 ITGAE KIF18B KRT5 KRT6A LMNB1 LMO4 LSM1 LY6D MCM10 MCM4 MELK MKI67 MSX1 MT1E MYBL2 PFKFB3 PLOD2 PODXL
POLE2 PPP1R3C RAPGEF5 RBP1 RFC5 RGCC RGS2 RNASE1 RRM2 S100A2 S100A7 S100A8 S100A9 SDC2 SELENOP SEPHS1 SERPINB3 SFN SNN SNRNP25 SPRR3 STMN1 TACC1 TACSTD2 TF
TFDP1 TFRC THY1 TMPO TUBB2A TUBG1 UCHL1 VOPP1

Gene list: LJP006 A375 24H-OSI-027-10
